BRD-A18328003_GDC-0980_MDAMB231_24_h_1.11_um
Homo sapiens, Harmonizome dataset LINCS L1000 CMAP Signatures of Differentially Expressed Genes for Small Molecules

Set type: small molecule perturbation
Association: gene-small molecule associations by differential expression of gene following small molecule perturbation
Measurement: gene expression by L1000 assay

Increased expression (25):
- BCL6 (BCL6 transcription repressor)
- SLC1A1 (solute carrier family 1 member 1)
- TRAPPC6A (trafficking protein particle complex subunit 6A)
- SCD (stearoyl-CoA desaturase)
- KLHL24 (kelch like family member 24)
- 1060P11.3
- NTRK2 (neurotrophic receptor tyrosine kinase 2)
- PIP (prolactin induced protein)
- ADD3 (adducin 3)
- RNASET2 (ribonuclease T2)
- APOD (apolipoprotein D)
- PDGFRL (platelet derived growth factor receptor like)
- ENTREP1 (endosomal transmembrane epsin interactor 1)
- FABP4 (fatty acid binding protein 4)
- DUSP6 (dual specificity phosphatase 6)
- HMGCS1 (3-hydroxy-3-methylglutaryl-CoA synthase 1)
- GLUL (glutamate-ammonia ligase)
- IRS2 (insulin receptor substrate 2)
- TPP1 (tripeptidyl peptidase 1)
- HBP1 (HMG-box transcription factor 1)
- PLPP2 (phospholipid phosphatase 2)
- HLA-E (major histocompatibility complex, class I, E)
- KRT18 (keratin 18)
- CPS1 (carbamoyl-phosphate synthase 1)
- ANK3 (ankyrin 3)

Decreased expression (8):
CDC20 GINS1 MMP12 NT5DC2 PCCB PGAM1 RRM2 TUBG1
